Organism: Homo sapiens
Source: Harmonizome dataset LINCS L1000 CMAP Signatures of Differentially Expressed Genes for Small Molecules
Set type: small molecule perturbation
Association: gene-small molecule associations by differential expression of gene following small molecule perturbation
Measurement: gene expression by L1000 assay

Increased expression (99):
- TJP3 (tight junction protein 3)
- BAMBI (BMP and activin membrane bound inhibitor)
- PRKAR2B (protein kinase cAMP-dependent type II regulatory subunit beta)
- BCL6 (BCL6 transcription repressor)
- PYCARD (PYD and CARD domain containing)
- SLPI (secretory leukocyte peptidase inhibitor)
- WIF1 (Wnt inhibitory factor 1)
- DSP (desmoplakin)
- TAGLN (transgelin)
- 1060P11.3
- PLAAT4 (phospholipase A and acyltransferase 4)
- H2BC12 (H2B clustered histone 12)
- TMT1A (thiol methyltransferase 1A)
- MEF2C (myocyte enhancer factor 2C)
- S100A9 (S100 calcium binding protein A9)
- SELENBP1 (selenium binding protein 1)
- MYBPC1 (myosin binding protein C1)
- SLC15A2 (solute carrier family 15 member 2)
- ABHD4 (abhydrolase domain containing 4, N-acyl phospholipase B)
- EFEMP1 (EGF-like fibulin extracellular matrix protein 1)
- PRKCD (protein kinase C delta)
- CSRP2 (cysteine and glycine rich protein 2)
- ADD3 (adducin 3)
- TMEM47 (transmembrane protein 47)
- VTCN1 (V-set domain containing T cell activation inhibitor 1)
- SCPEP1 (serine carboxypeptidase 1)
- PTN (pleiotrophin)
- PSMB10 (proteasome 20S subunit beta 10)
- PLAAT3 (phospholipase A and acyltransferase 3)
- KRT4 (keratin 4)
- S100A8 (S100 calcium binding protein A8)
- KCNJ2 (potassium inwardly rectifying channel subfamily J member 2)
- ARMCX3 (armadillo repeat containing X-linked 3)
- CX3CR1 (C-X3-C motif chemokine receptor 1)
- POSTN (periostin)
- TRIM38 (tripartite motif containing 38)
- SLC6A14 (solute carrier family 6 member 14)
- DBI (diazepam binding inhibitor, acyl-CoA binding protein)
- REEP1 (receptor accessory protein 1)
- PPL (periplakin)
- CYP1B1 (cytochrome P450 family 1 subfamily B member 1)
- GSN (gelsolin)
- TRPS1 (transcriptional repressor GATA binding 1)
- AMDHD2 (amidohydrolase domain containing 2)
- CFB (complement factor B)
- CHN1 (chimerin 1)
- MVP (major vault protein)
- MUC1 (mucin 1, cell surface associated)
- ELF3 (E74 like ETS transcription factor 3)
- PRKCB (protein kinase C beta)
- HMOX1 (heme oxygenase 1)
- VCAN (versican)
- TSC22D3 (TSC22 domain family member 3)
- CD47 (CD47 molecule)
- LIMCH1 (LIM and calponin homology domains 1)
- ALOX5 (arachidonate 5-lipoxygenase)
- PSMB8 (proteasome 20S subunit beta 8)
- PIP5K1B (phosphatidylinositol-4-phosphate 5-kinase type 1 beta)
- COL1A1 (collagen type I alpha 1 chain)
- HPGD (15-hydroxyprostaglandin dehydrogenase)
- SCRG1 (stimulator of chondrogenesis 1)
- COL11A1 (collagen type XI alpha 1 chain)
- CP (ceruloplasmin)
- TPD52L1 (TPD52 like 1)
- GPM6B (glycoprotein M6B)
- FDFT1 (farnesyl-diphosphate farnesyltransferase 1)
- BST2 (bone marrow stromal cell antigen 2)
- H2AC6 (H2A clustered histone 6)
- HMGN3 (high mobility group nucleosomal binding domain 3)
- SULT1A1 (sulfotransferase family 1A member 1)
- CCPG1 (cell cycle progression 1)
- RBM47 (RNA binding motif protein 47)
- YPEL5 (yippee like 5)
- TTC39A (tetratricopeptide repeat domain 39A)
- MSMO1 (methylsterol monooxygenase 1)
- ASPN (asporin)
- COL1A2 (collagen type I alpha 2 chain)
- VGLL4 (vestigial like family member 4)
- NUPR1 (nuclear protein 1, transcriptional regulator)
- PEX11A (peroxisomal biogenesis factor 11 alpha)
- KRT19 (keratin 19)
- ARMCX6 (armadillo repeat containing X-linked 6)
- GABRP (gamma-aminobutyric acid type A receptor subunit pi)
- CLIC4 (CLIC family member 4)
- COL3A1 (collagen type III alpha 1 chain)
- KRT15 (keratin 15)
- EPHX1 (epoxide hydrolase 1)
- ETNK1 (ethanolamine kinase 1)
- MSRB1 (methionine sulfoxide reductase B1)
- MB (myoglobin)
- TUBA1A (tubulin alpha 1a)
- S100A7 (S100 calcium binding protein A7)
- PROM1 (prominin 1)
- IGL (immunoglobulin lambda locus)
- BLNK (B cell linker)
- F13A1 (coagulation factor XIII A chain)
- HLA-F (major histocompatibility complex, class I, F)
- SC5D (sterol-C5-desaturase)
- FGG (fibrinogen gamma chain)

Decreased expression (66):
CAVIN1, AXL, DUSP4, CCND2, G0S2, PHLDA1, PA2G4, MAP7, PTPRN2, FJX1, QPCT, DLX2, LIF, GALNT14, MAFF, CST7, AKAP12, ADAMDEC1, EIF5A, NT5E, CYP27B1, TGFA, CAV1, CCND1, SERPINB2,
STC1, HBEGF, SERPINE2, TRBC1, TM4SF1, BZW2, PHLDA2, SLCO4A1, PCNA, PRNP, PFKP, FYN, EGR1, GPX3, SNRPB, NAV3, TNFRSF21, SORD, DNMBP, IER3, AGR2, ITGB5, FOSL1, KRT18, MMP9,
SLC26A2, MCM10, IFRD2, RFTN1, AREG, LPL, CTNNAL1, NOP56, TSPAN4, PLA2G7, STK32B, SOX9, F3, TYMS, DTL, SPRY2

Gene list: BRD-K57080016_selumetinib_BT20_24_h_1.11_um
